Organism: Homo sapiens
Source: Harmonizome dataset LINCS L1000 CMAP CRISPR Knockout Consensus Signatures
Set type: gene perturbation
Association: gene-gene associations by differential expression of gene A following perturbation of gene B
Measurement: gene expression by L1000 assay

Increased expression (250):
SLC39A8, SORL1, PAPSS2, TXNDC9, LAMP5, GREM1, SLC1A1, KRT7, SPINT2, LSM5, LAMP3, EPCAM, KRT8, LIMCH1, AMIGO2, SFTPD, KCNJ15, ID1, TBX2, DDX42, SLC4A4, GUSBP3, ADGRF5, KRT20, AXL,
ATP8A1, RGS1, SFTPC, DAP, SDC1, UGT2B17, ADIRF, AMACR, COL10A1, FBP1, CRIP2, SOSTDC1, ANOS1, JCHAIN, ITM2C, FCN3, ACAT1, GNAS, NEDD9, ATP9A, TMSB15A, SYNE2, LGALS1, DEGS1, NETO2,
FABP1, SLC3A1, CDCA4, SHCBP1, ISG15, AHR, DHFR, THBD, SEMA5A, LSR, CXCL9, DPY19L1, UBR7, ABCC4, CXCL12, STAT1, LXN, SUV39H1, RPS6KA2, TOX3, ALCAM, ASPN, BGN, IGFBP4, EMX2,
IFIT1, SRGN, ICMT, KIF20A, PXMP2, TSPAN13, UGT2B15, QPCT, PPP3CA, GALNT3, MYH11, TOB1, DOCK4, SPEN, GNPTAB, NDNF, DMBT1, SMAD6, LPCAT1, LDOC1, TNS3, BAD, PHF20, SRPRA, SFTPA2,
TOMM34, ATP5F1E, BAMBI, CTNNAL1, INHBA, AGR2, CCNA2, NPR3, TSEN2, CCL19, ODC1, HTRA1, CNDP2, ZG16, VCAM1, NANS, TUBA1A, VDAC1, MLPH, MN1, CADM1, CLDN3, MACIR, HMGB3, KIF23,
SLCO4C1, CD44, CDH6, THBS2, POLR2I, SPARC, FOXM1, KCNS3, AKR7A2, ADGRG6, BHMT, XYLT1, FCHSD2, NNMT, LARS1, COL4A2, MS4A12, CYFIP2, TFPI2, CIRBP, REEP5, SLC38A4, HELLS, PDE10A, SMURF2,
PODXL, ESRP1, SLC2A4RG, PPA2, NR2F1, CST6, WT1, HPCAL1, ZMIZ1, MNAT1, AQP1, SLC35F2, FAM171A1, TMEM204, PPP1R14B, OAS3, ABCC1, MFAP2, LYZ, SLC37A4, GPD1L, TRIM14, TGFA, GGCT, SLC20A1,
ACTA2, SLC27A2, CENPE, PLN, NUAK1, COMMD8, MTDH, TGM2, CIAPIN1, SCRIB, NELL1, KBTBD11, PLAU, CACNA2D2, SLC34A2, SFPQ, TARBP1, TIMM8B, TDP1, PASK, DIAPH2, CDH11, EPHB2, NRGN, RUNX3,
RGS13, CCNB2, AQP4, HMGN1, FBXO5, KRT19, PRKD3, USP22, ADCY3, RNF130, PAIP2B, ABCG1, MX1, GATD3, RASSF2, PTPN3, SH3BP4, PROM1, SLC44A4, CDH1, BRD3OS, SLC25A1, RNFT2, DHTKD1, NVL,
CRYBG1, BMP6, XPNPEP1, H1-4, HLTF, ZCCHC24, IRAG2, HSD17B6, GINS1, PLEKHF2, SCAF4, PFKL, MPO, ABCA3, DHCR7, THBS1, LIG1, MAB21L2, HINT1, CLEC11A, SCNN1B, UNG, APEH, ACSL5, SKAP2

Decreased expression (249):
S100A8, AZGP1, S100A9, TIMM9, GLUL, TUBB2A, HOXB2, CCL20, ATF3, SLC2A3, PLBD1, SLC16A1, LTF, LCN2, KLK11, SIRT3, GABRP, ALDH1A1, GJA1, SNAP25, GLRX, IL1RN, SERPINB2, CFB, ELOVL5,
SELENOP, TMEM176B, PEG10, KRT14, CASP10, MAGEA3, APOB, HSPA1A, BTG1, TUBB2B, AGT, KRT16, BEX1, ITGAM, NAMPT, PDZK1IP1, VSNL1, SLC2A5, PGGHG, SERPINA3, PEG3, MME, TMEM176A, G0S2, S100A7,
ADM, LPAR6, SERPINA1, POLR2D, NRIP3, PFKFB3, IL32, CNTN1, SERPINB8, ALOX5, EMP1, SERPINA5, TCN1, KRAS, ADAMTS5, GRIA2, PI3, GIMAP4, LCP1, ACTC1, ARG2, FGA, VNN1, HLA-DQA1, DDR2,
XIC, SLPI, ITGA6, CHI3L2, HACD3, CRYAB, SLC7A7, CFI, SPRR2B, CXCL8, IFRD1, VSIG4, F3, IGF2BP3, STC2, DCLK1, F13A1, ANGPT1, NIBAN1, HOXB6, GARS1, ANK2, KLK10, UPP1, PMAIP1,
SLC1A3, NRN1, ZIC1, TXNIP, CIDEC, MFHAS1, HSPB1, FABP7, LYN, SPRR3, HSPA6, RTN2, CSNK1A1, AIM2, CD14, APOA1, CD55, MDK, KRT15, TIPARP, GCNT3, DLK1, GPC3, FRS2, LY96,
FOXO1, PLIN2, ASNS, COL15A1, GATM, BLVRB, STAM, SPRR1B, KRT13, KLF2, TNFSF4, NCK1, TRIP6, MAGEA12, SUCLA2, ARHGAP12, NID1, SERPINB3, CSRP2, ORM1, C3, CXCL13, GASK1B, CD99, RHOBTB3,
BSG, FGG, SOD2, LAIR1, IRS2, C3AR1, ANKRD10, CEACAM1, LEF1, ANXA2, ALOX5AP, CITED1, UAP1, CHST2, CALCA, TTN, BEX4, PELI1, CHGB, S100A12, TNFRSF21, SLC2A1, ALDH1A2, YBX3, ETHE1,
PPBP, NEFM, KRT17, ADRB2, GTPBP8, SNTB1, H2AC6, EHBP1, ALDH3B2, NRCAM, GADD45A, ZC3H12A, NKX3-1, STK24, TGIF1, PDLIM4, RGL1, PIM1, TYMP, NES, MKNK1, DEPP1, SPRR1A, PLIN1, RCBTB2,
PLTP, MYBPC1, MAF, SLN, GAS7, WASL, PTGER3, ISG20, CCL4, CHIC2, ALB, FMOD, RRAGC, MSX1, TM4SF4, SIAH2, NEFH, RASGRP1, CHI3L1, NBPF10, IFI30, KLK13, GPATCH8, CLDND1, SHTN1,
EGR1, RIMS3, SSX1, KPNA4, FCGRT, PPP1R15A, BTG2, S100B, PTPN2, HNMT, RNF167, NEU1, DUSP14, NDP, GNA11, CCL8, SULT1C2, TRIB3, SUPV3L1, NCF2, H2BC12, PRKAR2B, TWIST1, CLDN10

Gene set: DDAH1
dimethylarginine dimethylaminohydrolase 1. This gene belongs to the dimethylarginine dimethylaminohydrolase (DDAH) gene family. The encoded enzyme plays a role in nitric oxide generation by regulating cellular concentrations of methylarginines, which in turn inhibit nitric oxide synthase activity. [provided by RefSeq, Jul 2008] (NCBI Entrez Gene Database, 23576)
Link: https://ncbi.nlm.nih.gov/gene/23576
